Organism: Homo sapiens
Source: Enrichr library RNA-Seq Disease Gene and Drug Signatures from GEO
Set type: genes differentially expressed between conditions of a GEO RNA-seq study
Resource: http://www.ncbi.nlm.nih.gov/geo/

Up-regulated or higher (497):
TOX4, TAX1BP1, HSP90AA1, AKIRIN1, ARID3B, ATP5F1B, RPL9, CDKN1A, RTN3, NHERF1, HLA-B, NXF1, GCN1, BMF, EIF4B, FTH1, PURB, EZR, SLC7A11, XPOT, ALDH1L2, GTF2F1, PPP1R2, NOTCH2, PBXIP1,
CANX, RPL19, LRRC59, RPL32, SH3KBP1, RPL6, CORO1C, RRP12, HAX1, MGAT2, SUPT5H, SERP1, CDC50A, ACTR2, EIF3B, RPS6KA2, CNOT1, DYNC1H1, ATP8B2, PTPN11, CREB3L2, DMXL2, HCLS1, CSNK2A2, LIMD1,
LAPTM4A, LRPPRC, TOR1AIP2, PRRC2C, WARS1, RPL37, SSR1, ETV5, MATR3, LCP1, SERINC1, PTEN, SECISBP2L, UHMK1, RPL7A, TCEA1, HLA-A, TOMM20, RPS3A, CPNE3, BAZ2A, CAP1, BSG, EHD1, DDB1,
HYCC2, ERLEC1, HUWE1, RAB6A, MKNK2, SLC39A6, RPS24, UPF1, RPL7, ISCU, CD74, CTSB, MLEC, GDI2, FLNA, PLEKHB2, MAGEA3, ZER1, TM9SF2, IDH1, RPL3, AP2B1, LONP1, SQSTM1, CACUL1,
ZMIZ2, ANKHD1, HNRNPUL2, SYVN1, TMED2, ARHGEF2, COPB1, TPM3, SEC16A, SDCBP, ST13, SEC24C, RPS4X, CCPG1, IPO7, CDV3, MAP4, HEXA, UBE2H, PI4K2A, STARD7, RPL17, RPL12, RPL26, TPD52L2,
DST, MFN2, TRPM7, SON, EPB41, CSNK1A1, CHD4, COX7A2L, SCARB2, ERN1, CTSZ, RACK1, GHITM, H1-10, EDF1, ASAH1, ATP6V1A, GRB2, EIF3G, CMTM6, SRPK2, EEF1B2, RTF1, UBR4, XPO5,
GOLM2, RPN2, SHOC2, TLN1, DNAJC5, CCT8, SF3B2, FXR1, MAGEA4, STK4, EEIG1, SEL1L, ATXN2L, MTHFD2, SPRING1, MEGF9, COPB2, MRFAP1, WDR26, P4HB, HSP90B1, NCOA4, TAF15, YARS1, ECPAS,
COPG1, EPRS1, SPAG9, GARS1, EIF3A, HSDL1, GRN, ODC1, PPIB, EEF2, NOL6, TOMM70, TPRG1L, RPS27, GALM, DNAJC10, SCRN1, ASS1, ATP6V1C1, TGOLN2, TFRC, CALCOCO2, SEC61A1, PJA2, IDS,
TSEN15, TNIP1, PAK2, RPS6, LARP1, TSPY8, RNMT, SRP54, WDR3, RPL13A, ANXA7, GNB1, IMPDH2, FAM117A, MARS1, YWHAB, GSPT1, PRDX5, STAT3, MACF1, TSPY1, HSPA8, RAB10, SLC1A5, RPLP1,
CARS1, GAPVD1, RPL22, NUP98, MBNL1, TM9SF3, FOXN3, SLC39A7, RANBP2, LAMP2, NRDC, EIF4A2, CALU, RNF187, RPL4, LASP1, EEF1G, KIAA2013, NARS1, RNF114, IARS1, MKRN1, HMOX1, KLHL6, SESN2,
EIF4G2, CALM1, NFKB2, CTSD, GTF3C1, SGTA, SNHG32, B2M, EDEM1, PLEKHO2, ATP13A3, CTR9, ERP29, TPR, MT-ND5, ATP6V1G1, SMARCA5, MT-CO3, HNRNPM, ADD1, DYNLL1, PTDSS1, AP2M1, LARS1, RPS18,
HSPH1, CCT6A, EIF3J, EIF2S3, RPL30, DDX24, SENP2, KIDINS220, UBA52, SLC3A2, SMG7, RPL13, GNS, SPTBN1, TCP1, DAP3, RPL15, KCTD20, SETX, SLC31A1, KHDRBS1, SPTAN1, USP9X, ACTG1, RPLP0,
G3BP1, RAP1B, MAP1LC3B, RPL23A, MADD, SNAP23, STRBP, ATF5, IGF2R, IL6R, API5, IST1, CLGN, IRAK1, NGRN, INSR, SUPT4H1, MAPKAPK2, RPS3, SNX30, STIP1, RPS7, ICE1, SNX29, MPZL1,
PRKCSH, NIBAN1, DPYSL2, HSPD1, TERF2IP, SNN, GNAI2, ASNS, PDCD4, CALR, PEA15, COPA, EIF3H, CHP1, YWHAG, PDCD11, MT-CO1, PRPF19, BTF3, SSR3, HSP90AB1, ABCF3, ZNF664, NIPA2, GOT1,
HNRNPUL2-BSCL2, BPNT2, EHD3, PDPK1, ARHGAP30, SURF4, UBR7, DYNLL2, ZNF791, LOC102724560, SLU7, IQGAP1, PCM1, EAF1, NEU1, PCK2, CYCS, PABPC4, MCFD2, SHMT2, RPL35A, ATOX1, PDE4DIP, NFE2L1, UAP1,
RPL11, EIF4H, HSPA4, GPT2, FYTTD1, M6PR, SUMF2, RIOK3, YWHAZ, TMBIM6, SLC38A1, RPL31, PSMD4, SLC1A4, EIF3C, RPL5, ARPC5, ADAR, DDX17, TSN, FTL, NAP1L1, SYT11, ATXN1L, TMCO1,
PPM1G, FAM107B, SOD2, RPS19, EIF4EBP2, PSAT1, INPP4A, RNF40, SBNO1, SARS1, RNF10, NAMPT, ATF4, NBR1, DNASE2, EPG5, NR6A1, CYTH1, PTBP3, RNF13, YKT6, ARF3, PHGDH, NEK9, PTTG1IP,
UCHL1, CLTC, EWSR1, SUPT6H, EIF3L, NACA, AZIN1, AP3D1, MCL1, OGA, PLEKHA8, GLE1, KIF21B, ETF1, DDOST, TPT1, RPS23, NOLC1, SELENOS, SMARCA4, PPP1CC, IGHE, RAB7A, EIF4EBP1, EIF2AK1,
RPS12, ARF1, PSAP, AGT, SMG1, ABHD2, CDC42EP3, RNF185, TRIM25, HYOU1, H3-3B, PABPC1, IK, GLDC, PYCR1, USP38, ARFGEF2, GM2A, SF3B1, SSR2, MYH9, SLC7A5, BIRC6, WASF2, RBM4,
HSPA5, SERINC3, MTPN, RAB11FIP1, RPL10, SLC25A3, RETREG3, PCYT1A, HNRNPU, HDLBP, SRRM2, CIRBP, HSPA9, MCM3AP, ARL6IP1, NPM1, WDR1, CLCN3, HM13, BZW1, PSMD2, OAS3

Down-regulated or lower (498):
NUF2, NCOA5, TMEM106C, TUBGCP3, PRR3, TPI1, E2F6, CORO1A, NDUFA13, RRM2, GNAS, CDKN1B, DNAJA1, NUP35, YJU2, RCC1, GGH, MAP2K7, TUBB4B, IGKV3-20, CYBA, EIF5, GINS2, KANK1, E2F1,
ANKRD40, ERICH3, COPE, CD180, CXCR4, MCM5, KIF20A, SPOP, KLF6, HMGB2, CD48, RBM23, CD320, TSPAN7, IL6ST, YWHAH, KCNK1, RPL35, BTG2, MARCKS, KEAP1, SFXN1, HNRNPA1, SLC25A6, ZCCHC10,
GLCCI1, PTBP1, YRDC, UMPS, TMPO, HMGB1, EIF4A1, DUS3L, RAC2, PRDX2, IRF2, OST4, PBK, NDUFB8, YEATS4, LAX1, PXDN, CENPL, LSM3, MIF, NRROS, PRDM5, ZBTB2, SH2B2, NDC80,
FEN1, MRPS24, NCAPH, CFLAR, MRPL1, EIF5A, LILRB4, DUT, GTF3C2, HDGF, TMEM184B, YWHAQ, IGLC2, CDK1, LUC7L2, MRPL54, SRSF6, RASGRP3, AQP3, SCD, PALM2AKAP2, TRIB1, NBN, BIRC5, SLC25A5,
RPA2, FCRL5, TMED1, RPS14, COXFA4, COIL, MAN2A1, HVCN1, RGPD1, APRT, DEPDC1, MEPCE, BTN3A2, UCK2, NME2, NDUFS8, PSMB3, TUBA3C, CHTOP, HNRNPA2B1, TMEM168, RBX1, CFL1, H3P6, TRBC1,
DAZAP2, GAPDH, SLC71A1, AKT1S1, ELL2, BLOC1S5-TXNDC5, UBE2J1, PPT1, CALM2, MYCL, H2AZ1, TYMS, CCL3L3, IFNLR1, TMEM109, CCR2, RPS5, WDR82, PRKD3, MT-ND3, UQCRH, EPC2, FNDC3B, DHCR24, OVCA2,
ZNF511, FDPS, CENPA, HMG20A, ATL2, LSM12, PIEZO2, ZWINT, NDUFV2, STMN1, PUF60, CCND1, CDC20, IGLL5, XRCC6, YWHAE, GPAA1, TMSB4X, GANAB, SEH1L, CENPN, PTMA, DDX6, FAABTP, NSMAF,
MT-ND2, SMARCB1, XBP1, ALG8, RRM1, ZC3H4, MRPL27, OIP5, BST2, IGHA2, HMGA1, EDNRB, ARHGDIA, CD59, MAZ, TUBA1C, GINS1, MCM2, IL27RA, ARF6, CCNA2, RORA, ASXL1, NUCKS1, SNRPD1,
RHOXF2, ARHGAP31, POU2AF1, CKS1B, ALYREF, RPS21, TENT5C, ZCCHC3, NME1, EBP, FBXL3, E2F8, PCIF1, ROMO1, SNRPD2, NDUFB11, NUBP1, ZFP36L2, TAF7, VSTM4, PSMC3, ZBTB38, PPIF, MEF2D, ADORA2A,
HNRNPAB, SRSF3, JCHAIN, RSRC2, KLF2, GSTP1, ECT2, DNMT1, SDC1, COPS3, BCLAF1, IGLC1, GINS3, TMSB10, SPC25, FBXO5, PKM, MRPL53, RAB36, RAN, ZMYND8, MYBL2, SRSF7, SUV39H1, MAD2L1,
GRPEL2, HMGN2, FADS2, ITM2C, UHRF1, TOP2A, TMPRSS3, ZNF689, MGAT3, POLD2, SCAF8, NUP62, CPNE5, KCNA3, MYL6, NFYC, GEMIN6, PGAM1, HCFC1, PCLAF, ENO1, TADA1, NDUFA6, ITGB7, NUSAP1,
RPL18A, PTPA, LMNB1, S100A4, IGKV3OR2-268, ZFX, SKA2, PFN1, RAVER1, PRDX3, ST6GAL2, LMAN2, UBC, UBB, HNRNPL, PRC1, LGALS1, SLC38A2, VBP1, NME1-NME2, IMP3, PCBP1, MPDU1, DOLPP1, PHF19,
SZRD1, PCNA, BCL2L1, DEPDC1B, TMEM87A, GTF2A1, HBD, NUP205, BUB3, TSPY4, TNFRSF17, ERGIC2, MAP3K2, RNASEH2A, HMGXB4, DHFR, ZFP91, DYNC2I2, RALGPS2, PLK4, CCL3, AURKA, PAGE5, CADM1, SELPLG,
ATP5MF, FANCD2, PLK1, GPX4, FOXM1, LTBP1, FUNDC2, CCNB2, MSH6, KCNA2, CPSF7, CBX5, SRSF1, ZNF367, AHCY, SHCBP1, INTS7, MORF4L1, MAPK6, ATP2A3, CTCF, PPP1CB, TFDP1, H3-3A, REEP3,
AMACR, TUBG1, MSH2, ZBTB21, MCM7, CCND2, EIF4E, CSE1L, UQCRQ, ST6GAL1, BIRC3, DCTN4, GNE, WDR76, OTUD1, TRIP13, UNG, CAPZA1, RPS11, RHOH, TDG, CD28, MT-ND4, TTK, ACOT7,
MBNL3, GOLPH3, JADE2, DDX3X, STBD1, PPIA, TUBA1B, LMNB2, PECAM1, TUBB, PRDM1, COA7, LDLR, PIM2, OTUD5, SNRPB, ATP13A1, SNRNP25, FANCI, PMF1, CLEC7A, BCL7B, RBM39, NDUFA11, MDM2,
VIM, NDUFB2, TSLIG3B, CYTIP, HNRNPA3, MB21D2, MMADHC, CDCA5, SETDB1, EMP3, IGKJ1, JADE1, POGK, PPP1CA, INSIG1, TEC, ZC3HC1, FADS1, MRPL34, GABPA, TBCB, ACTB, ANLN, KDELR1, ATP5F1E,
CPEB4, CDT1, RPS15, RAD21, PRMT1, ICAM2, ARID5A, APOBEC3B, CTPS1, ZNF24, SGK1, CDCA8, SNRPG, NDUFB7, KAT7, DTYMK, COX8A, TK1, DDX39A, SRSF2, PPIL1, CCL3L1, ALDOA, CCNB1, CNOT9,
PSMD7, FAM174C, IGKC, PHACTR1, QPCT, CLPTM1L, CABLES1, GMEB2, SLAMF7, SLC20A1, PIGW, PRCC, FAM217B, CDK4, ANP32E, PNRC2, LDHA, UBE2QL1, SREK1, TRAM2, ITGA4, ZDHHC12, SEC14L1, SEPHS1, CDKN2C,
YBX1, MT-ATP6, SRSF4, RPS20, GPI, NUP210, PSMB5, MBD3, DCAF1, PLP2, POLD1, MRPS2, CLIC1, MAPRE1, E2F2, RPL41, ELP6, TOE1, CAPNS1, TRA2B, LRRC14B, OGDH, ATL3

Gene set: Panobinostat + 5-Azacytidine U266 4hr-10nM GSE56623
Study: GSE56623
